Gene list: SIK1 knockdown 96h HT29
Species: Homo sapiens
Database: Enrichr library L1000 Kinase and GPCR Perturbations
Set type: genes differentially expressed after knockdown, knockout, mutation or overexpression of the named gene
Resource: https://clue.io/

Up-regulated or higher (300):
ABCB9, ABO, ACKR5, ACLY, ACOX1, ADAM20, ADAM22, ADAMTS13, ADCY1, ADCYAP1R1, ADGRD2, ADGRF1, ADIPOR1, AGFG2, ALPI, ANKMY1, ANKRD13C-DT, APBA3, APOOL, ARB2A, ARMCX4, ARVCF, ATF5, ATF7, B4GALNT1,
BBS9, BIN3-IT1, BLZF1, BMP6, BTG4, BTN2A2, C13ORF41, C22orf46P, C2orf42, C5AR2, C6orf47, CANT1, CCDC7, CCDC71, CCDC87, CCIN, CCR4, CCR8, CCT8L2, CDK13, CDK20, CELF3, CEP104, CEP97, CES1,
CFAP69, CFAP74, CHRNA10, CIITA, CLN8, CNPY4, COQ8B, CPLX2, CPVL, CR1, CRHR1, CYLC1, DAZAP2, DCAF13, DCLK2, DCTN2, DDB2, DHRS7, DKKL1, DMRT1, DNAH2, DNASE2B, DNM1, DPY19L1P1, DRICH1,
EDAR, EDEM1, EDEM2, EFCAB6, EFNB1, ELAVL3, ELK4, ENTPD2, ERP44, ETV7, EXOC7, FAM106A, FAM182B, FAM224A, FAM66D, FBXO22, FCAR, FDXR, FETUB, FEV, FGF23, FKBP6, FLJ11710, FMO6P, FOXD2,
FRK, FSHB, GABARAPL3, GABRG3, GFER, GH2, GLI1, GLP1R, GLRX3, GNAT1, GOLGA6A, GP5, GPR45, GPR75, GPR85, GRK4, GYPB, GYPE, H1-6, H2BC3, HARS1, HARS2, HEMK1, HERC2P3, HGC6.3,
HLA-DRB6, HLCS, HS3ST1, HTN1, HTN3, HTR1E, HUNK, IKZF2, INPP1, IQCH, IRS4, ITGB3, KCNA10, KCNAB3, KCNC3, KIAA0319, KLHL1, KLHL20, KRT19P2, KRT8, KRTAP1-3, KSR1, LAMA1, LAMTOR2, LAT2,
LCOR, LCP2, LHB, LILRB5, LIM2, LINC00260, LINC01558, LINC01565, LOC441601, LOC647070, LOC729164, LOC92249, LPAR2, LY6G5C, M6PR, MAGEC2, MARCHF2, MARCHF8, MASP1, MCF2L-AS1, MDM2, MED12, METTL4, MKRN3, MTNAP1,
NAGLU, NEU2, NIPAL3, NOS3, NOX5, NPHP1, NPHP4, NPHS1, NRXN2, NTSR1, NUDT7, NXF2, ODAD2, OPRK1, OR12D2, OR7A17, OTUD7B, PACC1, PART1, PCDHA3, PCDHA9, PCDHB1, PCDHB11, PCDHB12, PCDHGA8,
PCDHGB5, PDCD1, PDE3A, PDIA2, PEX11A, PFDN6, PGPEP1, PHAF1, PIWIL1, PKD2L2, PKDREJ, PLA2R1, PPARD, PRKD1, PRO2012, PROZ, PTAFR, PTGS2, PTPRR, RAD51B, RALGPS1, RANBP17, RAP1GAP, RNF113A, RNF185,
ROBO4, RPL23AP32, RPL39L, RPS19, RRAGB, S100G, S1PR2, SARDH, SCUBE3, SERGEF, SERPINA10, SETD1A, SHBG, SHCBP1L, SIRT5, SIX6, SLC15A1, SLC24A1, SLC25A37, SLC35A2, SLC39A9, SLC6A20, SMAD5, SOX30, SPATA31F2P,
SPN, SPP1, ST20, SURF1, TAAR3P, TAPT1, TAS2R16, TBC1D19, TBKBP1, TBX19, TBX2, TCL6, TCTN1, THRB, TIGD6, TLE6, TMEM212, TNS1, TPT1P8, TRAF6, TRAPPC3, TRBC2, TRBV10-2, TRIM10, TRMO,
TRPV5, TSC2, TTC38, TUBAL3, ULBP1, UNC93A, VPS53, VSX1, WDR45, WRNIP1, WWP2, XIAP, XRCC4, ZIC4, ZIM2, ZKSCAN5, ZMIZ1, ZNF174, ZNF484, ZNF506, ZNF510, ZNF550, ZSCAN2, ZSCAN32, ZXDB

Down-regulated or lower (300):
ACAP2, ACRV1, ADGRG1, ADGRV1, ADRB1, AKAP5, AKT2, ANGPT4, ANKS1B, APAF1, ASMTL-AS1, ATXN3L, AUNIP, BICDL1, BLTP3B, BMP8B, C22orf31, C2CD5, CACNA1S, CACNB1, CACNB4, CACNG5, CACTIN, CAMK2A, CAPN10,
CBX2, CCAR2, CCDC57, CD33, CDC14A, CDC25A, CDKL5, CDX4, CEBPB, CHRNA4, CHRNB3, CLN6, CMA1, CNNM1, CNOT3, CROCC, CSE1L, CTAGE1, CTNNA3, CYLD, CYP2A7P1, CYP2U1, CYP3A43, DCAF15, DCAF17,
DDAH1, DELEC1, DHX34, DLGAP1, DLGAP2, DMC1, DRD1, DUSP6, ECH1, EDDM3A, EDDM3B, EEF1AKMT2, EFR3B, EIF4G2, ENOPH1, ERBB2, ERC2-IT1, F2RL3, FAM86C1P, FANCA, FGF8, FHL5, FLJ21369, FNDC8, FOXE3,
FSTL4, FTL, GABRA3, GAD2, GCNT4, GJA9, GLRA2, GML, GPR135, GPX5, GRIK3, GRIP1, GSTT4, GTF2A1, GTPBP1, H2AP, H2AX, H4C13, H4C6, HCN2, HES2, HMGB1, HPCAL4, HRH4, HTR3B,
HTR5A, IL5RA, IRGC, ITSN2, JPH3, JPT2, KCNB2, KCNC4, KCNJ13, KLF12, KLHDC2, KLHL22, KLK14, KRT33B, KRT35, KRT84, KTN1, LARGE1, LARP7, LGALS13, LGALS4, LILRA1, LILRP2, LINC01587, LMTK2,
LOC100134713, LOC100505870, LOC51145, LRFN4, LRIT1, MAGEC3, MAP7D3, MAPK4, MAPK8IP1, MBD2, MBL1P, MED14, MLL4, MMP27, MOS, MPIG6B, MRE11, MRPL19, MRTFA, MTHFR, MTMR7, MTNR1A, MTSS2, MUSK, NAALADL1,
NCKIPSD, NDST2, NIF3L1, NIPAL2, NKAIN1, NOVA2, NRL, NUP98, OPRM1, OR10C1, OR1A1, OR1A2, OR1F2P, OR2B6, OR7E87P, OSBPL7, OXT, P2RX2, PAM16, PAPOLB, PAPOLG, PARP11, PAX4, PCDHA2, PCDHB17P,
PCDHGB6, PDE6G, PDE6H, PEX5L, PHF24, PHLPP2, PLA2G2E, PLEKHA5, PLEKHH3, PLEKHM2, PMF1, POU3F3, POU3F4, PPP1R3A, PRKN, PRMT8, PSG1, PTK2, PTPRJ, PURG, PWP1, PYCR3, PYGO1, RAPSN, RARS2,
RBFA, RBMY2FP, RGS12, RIF1, RNF126, RNF31, RPH3A, RPL19, RPL23A, RPL27, RPL30, RPL37, RPL39, RPL41, RPL7, RPL7A, RPL9, RPP38, RPS10, RPS15, RPS20, RPS23, RPS24, RPS27, RPS27A,
RPS3A, RPS4X, RPS6, RPSA, RS1, SAA3P, SBF1, SCGB1D2, SCLY, SCN2B, SDC1, SEC14L3, SHOX, SIK3, SLC12A4, SLC22A14, SLC25A30, SLC5A6, SLC75A1, SMAD4, SMAD5-AS1, SMG6, SNRNP70, SNTG2, SNU13,
SOX1, SPO11, SPRED2, SREBF2, SSTR5, ST7L, ST8SIA2, ST8SIA3, STK25, STMN3, SYT5, TAF6L, TAOK2, TBR1, TCF20, TEF, TELO2, THAP9, TIMP1, TMC7, TNFSF11, TNNI3K, TP53AIP1, TRAIP, TRIM33,
TRMT9B, TRPC7, TSBP1, TSSK1B, TTTY2, TULP1, TULP2, UCP3, ULK4, USH2A, USP19, VAPB, VAX2, VPS39, WIZ, WWC2, XPO6, XRCC6, YME1L1, YTHDF1, ZBTB7C, ZNF442, ZNF467, ZNF518A, ZPR1P1
